Organism: Homo sapiens
Source: Harmonizome dataset LINCS L1000 CMAP Chemical Perturbation Consensus Signatures
Set type: small molecule perturbation
Association: gene-small molecule associations by differential expression of gene following small molecule perturbation
Measurement: gene expression by L1000 assay

Increased expression (229):
RPS18, RPL37A, DOCK4, PPIA, RPL23A, RPL32, MCCC1, RPS10, IGF2R, HIVEP1, TRIM24, RPS15, CASC3, SCARB1, CELA2B, SV2C, MYO1D, SMIM7, ASAP2, TAP1, MTERF3, YJU2B, NDUFAF1, FBXO28, RPS23,
COBLL1, RPL39, PAIP2B, RPL7A, UPF2, DVL3, RPS6KC1, NTRK1, C2, HERC1, ATG4A, PSMB9, SUMO1, ADA, STK38L, RNF144A, WDR37, GPATCH1, MAST4, DHRS1, BPGM, BIK, LGALS2, BRAP, FOLH1B,
LIN37, DPM3, HLA-E, KMT5B, TBC1D8, ACAD8, HEXA, IRF1, F11R, VPS37C, MAP4K5, TCF15, IDO1, ZHX2, KLC1, EXT2, DFFB, BPHL, PIAS4, APC, CYB5R1, ZNF304, TTC13, FYCO1, CAMTA1,
MTMR3, RIC8B, PRUNE2, USP3, RPL41, OCRL, PHTF1, MMUT, INTS8, NIN, TXK, CCDC106, KPNA1, INS, MYO5A, IRGQ, OSBP, ARIH1, SELENBP1, CT62, SVIL, BTN2A2, RIT1, INTS7, CTRL,
CPA1, FAAH, GPR161, ZNF813, RPS24, YOD1, MARCHF8, ZNF668, CALCOCO1, FAM8A1, OGFOD2, ZNF609, ATP9A, KLK3, PDCD4, KCNC2, RNF34, LIMK2, TFF3, ENOX2, PLA2G12A, MTOR, ATG101, DHX16, PPFIA3,
IL18R1, SYT1, ORC1, ZSCAN31, GMPR, RNF130, CD9, SLAMF7, ATF7IP2, IL10, TBK1, PSME4, PITPNA, PSME2, FOXA1, CELA2A, MIPEP, ST6GAL1, UBE2L6, SLC33A1, HEXIM1, ATG13, PRP4K, ATP5F1B, TMPRSS4,
TBC1D30, MEST, PLAGL2, RPLP1, DHX57, GOLGA1, RPSA, VPS8, CAB39, TNFSF4, ARMH3, PRRG4, HECA, CCDC88C, BTN3A3, BTN3A1, MARK1, HAUS6, DRC9, MMRN1, ZZEF1, TLE4, CPT2, SYT5, MARCHF2,
RIPK1, WT1, LSS, RYR2, SEMA6C, HECTD4, HMBOX1, DHPS, ZBTB39, HOXD10, AGTPBP1, CHST12, TBC1D4, CCNA1, DBT, MYL10, GNPDA1, PEG3, FAM20B, TMEM41B, C2orf42, GFOD1, ACVR1B, HEXB, YTHDC2,
PPIP5K1, BMP6, XRCC6, LSG1, CDC14A, PNLIP, CD2, NVL, SNX1, SUOX, FRAT1, ABCB9, THEMIS2, SENP5, ZNF83, FOXO1, PGM3, PTDSS1, DUSP22, ZFC3H1, DNASE2, RNF41, MAN2A2, SEPTIN6, FABP2,
TAF1A, MAN1A2, ASCC2, ZNF232

Decreased expression (327):
NME1, IFNA4, IFNA21, POTEKP, EDA2R, DCHS2, IFNA17, FAM76A, SLC5A5, MYL9, IFNA7, KCNJ9, NPY6RP, ADAMTS12, DRC4, WNT16, RPS25, KRTAP5-8, GRIA1, TSPAN32, TREM2, SLC25A6, TTC22, GPR75, NPPB,
RPL23AP32, DIPK2B, ARHGEF38, PUF60, H2AC13, PRR34, DIO2, PFKFB4, NCR2, SERHL2, TEX13B, RNF39, GSTCD, ZBTB24, ABCC3, CYP2U1, ADAM20, CTSC, ZNF816, PSCA, CRHR2, CST8, IER5, EMC8, SLC22A14,
CA7, TMEM248, PDE3B, DARS1, BICDL1, GJB4, SPTB, CD1A, ACTA2, TFDP3, C6orf15, FRMD1, VDAC1, OBSCN, SPATS2L, INE1, ADAMTSL4, CCT5, NEUROD4, GABRA1, ATP5PO, GRM6, SSB, ABCA4, KSR1,
MYOZ3, NDUFC1, EPCIP, LUZP4, PDCD6, PRELID3B, ZC4H2, TRIM31, OR2C1, SLCO2B1, GDF9, SLIRP, IFNB1, PDE6H, WWC1, B4GALNT1, FCER2, PRAMEF12, RB1, LAD1, FRAS1, GPATCH4, GRPR, FGF2, ACVR2B-AS1,
NXF2, COL1A1, BFAR, LYPLA1, GRIN1, METTL5, CDHR1, PAICS, PSMD14, TUBB6, CCNK, H2AC14, AKR1B10, EEF1D, ADAM11, CD37, DENND6B, CFAP70, MRPS16, OASL, CHRM4, DNAJA4, GFUS, HSPE1, ZNF221,
CXCR1, RPS27L, CBLN1, MAP3K19, HAUS7, SERPINB5, HBB, SEC14L2, ADPRH, PROP1, SUB1, SIGLEC8, FCGBP, HOXB1, KIF25, PYCARD, CYTL1, TPM1, KRT85, SCNN1B, SCD5, NPTX1, CLDN17, SLC12A3, RPS17,
OLA1, BMP4, ATIC, HSBP1, HNF1B, PSMA7, FCAR, RBMX, SNRPD1, HHLA1, RAN, PRKY, ARPC1B, FOXD1, MRPL12, WEE1, TGIF1, ASMTL-AS1, S100A4, CACNA1G, OR5I1, MEFV, LRP2, CHRM5, TAS2R13,
A4GNT, HDAC11, CROCCP3, PDE3A, PHKG1, LMO2, GFRA4, KPLCE, RORC, POM121L2, TUB, MYDGF, IFNA14, MRPL9, CCND2, MAIP1, GPR20, CAPZB, PTMA, VPS9D1, SNX5, OMG, F2RL2, PRDM12, RIMS2,
ODF1, GABBR2, NFIX, GRIN2A, MDH1, PRY, PRDM5, ANXA10, CD5, MAD2L1, TRIM45, SLC45A2, GPR31, SLC22A6, CYRIB, TAFAZZIN, AQP2, IL9R, RPGRIP1, HIF1A, CNBP, CCNC, CACNA1F, ACAA2, TYR,
GPR15, GGTLC1, TOP2A, ADCY7, DNAH2, MAGEH1, GATB, SCCPDH, MKRN3, ZNF835, TAGLN2, GML, MMP27, DOC2A, TPM2, KIR2DL1, CCDC177, ARHGEF5, WDR12, EZR, TMSB4Y, SLC10A2, GJC2, DUSP12, TAPT1,
CNTN5, SMARCA5, OR2W1, ATP5MC3, NIF3L1, ADGRL3, RAB5IF, ARPC1A, EDN3, SNRPE, STARD13, PRR14L, TMX1, GRM4, KCNJ10, SLC25A24, STK16, OSGEPL1, CACNG2, PXMP4, RPA3, BHMT2, APRT, TAS2R3, OPHN1,
CBX8, KRT75, UBE2K, TAT, PROCR, EBNA1BP2, DDT, AHCY, NDUFB3, PNMA2, MPHOSPH6, CEACAM4, BTNL8, SLC35H1, AZF1, VIPR2, GINS2, BARX2, PCDHB1, POLR2K, MS4A5, SUMO4, CRB1, REV3L, MST1R,
SUMO3, TAF1C, ATP8B4, DDX31, DSTN, TNNI3K, KIRREL1, KRTAP4-7, GNG13, GJB3, GPR52, CDK10, DHRS2, KANSL3, FLNC, AKAP5, XRCC2, MED31, MAS1, ADAMTS6, H1-4, ADORA3, DDX18, THRB, MARCHF1,
COQ9, ZC3H15

Gene list: BRD-K72435943
